Gene list: CPC006 PC3 24H-akt inhibitor iv-10.0
Species: Homo sapiens
Database: Enrichr library LINCS L1000 Chem Pert
Set type: genes differentially expressed after treatment with a drug or compound
Resource: https://clue.io/

Up-regulated or higher (227):
CRYGB, TAF6, TSKU, NPAS2, JUN, HNRNPM, CASQ1, CCR9, PRKCI, ZCCHC24, FOXC2, KAT8, SMYD3, REEP4, PRPH, MAPKBP1, KBTBD11, GCLC, HUS1, SERPINB13, RFPL2, RREB1, SRGN, ALDH3A2, BCL7C,
LAP3, NFIB, RFX1, WSB2, SIGLEC8, ZNF839, CEP104, PHKB, LAMP2, DNMT1, COL8A2, CROCC, SDHAF1, FUT1, HUNK, ZNRF4, CBX4, PNP, ATF2, JAG2, GNL3L, SSTR3, GPR107, SIGLEC7, DCAF10,
TJAP1, FFAR2, GRM5, IGHMBP2, KCNQ2, SMC1A, ADCYAP1, PPP1CA, GALR2, PPP2R5D, C5, CPD, WNT7A, ANK2, CDHR1, CXCR5, PPFIBP2, SLC29A1, TAF1A, TAX1BP1, HOMER2, ZNF329, TCP11L1, KIAA0894, AP2S1,
ERC2, FSD1, RIMS2, CTSL, CDH3, ITGB1BP1, CACNA1D, ARID5B, IGHM, ITGA2B, APOE, CCL5, NCAPD2, UNC93B1, LAMA2, PID1, CEBPZ, GRIK1, SYNRG, CCL25, RAD50, SPICE1, VEGFA, RELB, HAVCR1,
CHD8, CRYGC, MNAT1, SLC38A6, AP1S1, PDE4DIP, PWP1, DNAH9, PSORS1C2, SPPL2B, NR3C1, CCDC6, CAPN10, GGCX, PGAM1, ZNF148, NTRK3, ABR, KCNMA1, TXNRD1, PRDM16, ALOX5AP, CEP76, TCTN1, ASRGL1,
YME1L1, PRX, PRDM10, PLPBP, TAF4, FUS, NQO2, AKR1B1, PPP1R14B, ACD, EXOSC4, FBXO9, AAMDC, BAP1, IL22RA1, DYNC2LI1, TBC1D1, NOS3, NABP1, ARHGEF18, DNM1L, PLCE1, BRD3OS, CYP2E1, ALDH18A1,
ATP5F1D, PAX4, FRY, GRIN1, IMPG1, MAIP1, KLHL26, TRPM3, CXCR4, DNAJC16, MARS1, SLC27A3, MARK1, ATP1B1, SLC22A1, ABCD3, LEPR, ITCH, JPT2, PSPH, ZNF223, DYNLT3, ALDH1L1, ITPR1, CCND2,
RPA1, EMC7, PLXNA1, CYP2W1, PRKX, SPN, PCBD1, SQLE, ATP2C1, DTNA, SFRP1, ALG12, PKLR, OGT, DDR2, HMGA2, NPHP4, SNCA, KRT5, CHAC1, INTS9, GTPBP8, DPF2, MAPRE3, ADH5,
DRD2, CMAS, C2CD5, ATP6V0E1, AQP1, SLC38A7, EPHX2, NPTN, PODXL, PTK2B, NPEPL1, DAPK1, PLSCR2, ITGB2, EDA, CHMP4A, DDX4, UBQLN2, PCNA, MAPK1IP1L, PRR14, KCNJ5, PLXDC1, EI24, ENDOU,
RTN3, MRM2

Down-regulated or lower (141):
- EPX (eosinophil peroxidase)
- CDC6 (cell division cycle 6)
- H2AC6 (H2A clustered histone 6)
- CD1A (CD1a molecule)
- PRKACA (protein kinase cAMP-activated catalytic subunit alpha)
- CNOT4 (CCR4-NOT transcription complex subunit 4)
- C6orf62 (chromosome 6 open reading frame 62)
- ALAD (aminolevulinate dehydratase)
- AGK (acylglycerol kinase)
- CADM4 (cell adhesion molecule 4)
- CHN2 (chimerin 2)
- STAT5B (signal transducer and activator of transcription 5B)
- ADCY2 (adenylate cyclase 2)
- CYP2A7 (cytochrome P450 family 2 subfamily A member 7)
- CDKL3 (cyclin dependent kinase like 3)
- GUCY1A2 (guanylate cyclase 1 soluble subunit alpha 2)
- TSPAN3 (tetraspanin 3)
- GADD45B (growth arrest and DNA damage inducible beta)
- CD1B (CD1b molecule)
- EPS15 (epidermal growth factor receptor pathway substrate 15)
- ZNF79 (zinc finger protein 79)
- TRIM2 (tripartite motif containing 2)
- CEBPE (CCAAT enhancer binding protein epsilon)
- GFI1B (growth factor independent 1B transcriptional repressor)
- ETV5 (ETS variant transcription factor 5)
- HLA-DMA (major histocompatibility complex, class II, DM alpha)
- SLC1A4 (solute carrier family 1 member 4)
- BCAT1 (branched chain amino acid transaminase 1)
- HMGCS1 (3-hydroxy-3-methylglutaryl-CoA synthase 1)
- RRP12 (ribosomal RNA processing 12 homolog)
- CALR (calreticulin)
- ADGRB3 (adhesion G protein-coupled receptor B3)
- CDC14A (cell division cycle 14A)
- LRRC41 (leucine rich repeat containing 41)
- FANCI (FA complementation group I)
- FCGR2C (Fc gamma receptor IIc (gene/pseudogene))
- ABCG1 (ATP binding cassette subfamily G member 1)
- BAHD1 (bromo adjacent homology domain containing 1)
- CENPM (centromere protein M)
- FASTK (Fas activated serine/threonine kinase)
- CASK (calcium/calmodulin dependent serine protein kinase)
- PLEKHJ1 (pleckstrin homology domain containing J1)
- GABRG2 (gamma-aminobutyric acid type A receptor subunit gamma2)
- CDKL5 (cyclin dependent kinase like 5)
- ADAM5 (ADAM metallopeptidase domain 5 (pseudogene))
- CDC123 (cell division cycle 123)
- CEP135 (centrosomal protein 135)
- HYOU1 (hypoxia up-regulated 1)
- CDK2 (cyclin dependent kinase 2)
- AMH (anti-Mullerian hormone)
- ARL1 (ARF like GTPase 1)
- IKBKE (inhibitor of nuclear factor kappa B kinase subunit epsilon)
- MAPKAPK2 (MAPK activated protein kinase 2)
- HTR5A (5-hydroxytryptamine receptor 5A)
- DCTN3 (dynactin subunit 3)
- FGFR2 (fibroblast growth factor receptor 2)
- EPB41L1 (erythrocyte membrane protein band 4.1 like 1)
- CREBBP (CREB binding lysine acetyltransferase)
- DNAJC1 (DnaJ heat shock protein family (Hsp40) member C1)
- CIAPIN1 (cytokine induced apoptosis inhibitor 1)
- TOR1A (torsin family 1 member A)
- HDLBP (high density lipoprotein binding protein)
- GRN (granulin precursor)
- APC (APC regulator of Wnt signaling pathway)
- DDX3X (DEAD-box helicase 3 X-linked)
- CPNE6 (copine 6)
- NOP14-AS1 (NOP14 antisense RNA 1)
- BTC (betacellulin)
- ELK3 (ETS transcription factor ELK3)
- HSD17B12 (hydroxysteroid 17-beta dehydrogenase 12)
- CA12 (carbonic anhydrase 12)
- CLEC5A (C-type lectin domain containing 5A)
- DFFB (DNA fragmentation factor subunit beta)
- CREBZF (CREB/ATF bZIP transcription factor)
- RMC1 (regulator of MON1-CCZ1)
- ASB8 (ankyrin repeat and SOCS box containing 8)
- ESS2 (ess-2 spliceosome associated protein)
- CR2 (complement C3d receptor 2)
- ADK (adenosine kinase)
- NPY (neuropeptide Y)
- ARHGAP25 (Rho GTPase activating protein 25)
- FXYD3 (FXYD domain containing ion transport regulator 3)
- CTTN (cortactin)
- ATF1 (activating transcription factor 1)
- BABAM2 (BRISC and BRCA1 A complex member 2)
- MTNAP1 (mitochondrial nucleoid associated protein 1)
- C19orf53 (chromosome 19 open reading frame 53)
- OXCT1 (3-oxoacid CoA-transferase 1)
- FXR2 (FMR1 autosomal homolog 2)
- CETP (cholesteryl ester transfer protein)
- ATXN7L1 (ataxin 7 like 1)
- COCH (cochlin)
- AGGF1 (angiogenic factor with G-patch and FHA domains 1)
- APC2 (APC regulator of Wnt signaling pathway 2)
- DEGS1 (delta 4-desaturase, sphingolipid 1)
- ACTR5 (actin related protein 5)
- COX5B (cytochrome c oxidase subunit 5B)
- CMKLR1 (chemerin chemokine-like receptor 1)
- STK25 (serine/threonine kinase 25)
- CCL8 (C-C motif chemokine ligand 8)
- CYP17A1 (cytochrome P450 family 17 subfamily A member 1)
- CCNF (cyclin F)
- MAP4K4 (mitogen-activated protein kinase kinase kinase kinase 4)
- CAMSAP1 (calmodulin regulated spectrin associated protein 1)
- DIAPH1 (diaphanous related formin 1)
- HNRNPH3 (heterogeneous nuclear ribonucleoprotein H3)
- CHST3 (carbohydrate sulfotransferase 3)
- CAPN3 (calpain 3)
- DNAJC9 (DnaJ heat shock protein family (Hsp40) member C9)
- EVA1B (eva-1 homolog B)
- ATF4 (activating transcription factor 4)
- ARFRP1 (ARF related protein 1)
- CHD3 (chromodomain helicase DNA binding protein 3)
- AP1M2 (adaptor related protein complex 1 subunit mu 2)
- ETV6 (ETS variant transcription factor 6)
- ARMC9 (armadillo repeat containing 9)
- FERMT2 (FERM domain containing kindlin 2)
- BBS4 (Bardet-Biedl syndrome 4)
- CIZ1 (CDKN1A interacting zinc finger protein 1)
- CD86 (CD86 molecule)
- CSTF1 (cleavage stimulation factor subunit 1)
- CACNA1C (calcium voltage-gated channel subunit alpha1 C)
- LBR (lamin B receptor)
- ATP6V1D (ATPase H+ transporting V1 subunit D)
- PGRMC1 (progesterone receptor membrane component 1)
- INTS3 (integrator complex subunit 3)
- WASF3 (WASP family member 3)
- CLTA (clathrin light chain A)
- AMBN (ameloblastin)
- DLEC1 (DLEC1 cilia and flagella associated protein)
- CD24 (CD24 molecule)
- ADGRB1 (adhesion G protein-coupled receptor B1)
- CYP1A1 (cytochrome P450 family 1 subfamily A member 1)
- SLC2A6 (solute carrier family 2 member 6)
- NTRK2 (neurotrophic receptor tyrosine kinase 2)
- MRGBP (MRG domain binding protein)
- ACSBG1 (acyl-CoA synthetase bubblegum family member 1)
- CNPY2 (canopy FGF signaling regulator 2)
- TENT4A (terminal nucleotidyltransferase 4A)
- ZDHHC6 (zDHHC palmitoyltransferase 6)
- TARBP1 (tRNA guanosine 2 -O-methyltransferase TARBP1)
